Organism: Homo sapiens
Source: Harmonizome dataset Tahoe Therapeutics Tahoe 100M Perturbation Atlas
Set type: drug perturbation
Association: gene-drug perturbation associations by differential expression of gene following drug perturbation
Measurement: gene expression by RNA-seq

Increased expression (100):
- PDE4D (phosphodiesterase 4D)
- ADAM10 (ADAM metallopeptidase domain 10)
- PKM (pyruvate kinase M1/2)
- MINDY2 (MINDY lysine 48 deubiquitinase 2)
- NBEA (neurobeachin)
- FOXP1 (forkhead box P1)
- TJP1 (tight junction protein 1)
- NFAT5 (nuclear factor of activated T cells 5)
- VCL (vinculin)
- EGFR (epidermal growth factor receptor)
- SCD (stearoyl-CoA desaturase)
- TXNRD1 (thioredoxin reductase 1)
- PYGB (glycogen phosphorylase B)
- EEF2 (eukaryotic translation elongation factor 2)
- ZFAND3 (zinc finger AN1-type containing 3)
- FLNB (filamin B)
- PABPC1 (poly(A) binding protein cytoplasmic 1)
- IMMP2L (inner mitochondrial membrane peptidase subunit 2)
- HDAC9 (histone deacetylase 9)
- RBM39 (RNA binding motif protein 39)
- EFNA5 (ephrin A5)
- PDGFC (platelet derived growth factor C)
- PTMA (prothymosin alpha)
- GAPDH (glyceraldehyde-3-phosphate dehydrogenase)
- ANK2 (ankyrin 2)
- ANKRD11 (ankyrin repeat domain 11)
- ZEB1 (zinc finger E-box binding homeobox 1)
- SSBP2 (single stranded DNA binding protein 2)
- JMJD1C (jumonji domain containing 1C)
- TMSB4X (thymosin beta 4 X-linked)
- TMEM65 (transmembrane protein 65)
- INPP4B (inositol polyphosphate-4-phosphatase type II B)
- LPP (LIM domain containing preferred translocation partner in lipoma)
- B3GALT1 (beta-1,3-galactosyltransferase 1)
- LDHA (lactate dehydrogenase A)
- ENOX1 (ecto-NOX disulfide-thiol exchanger 1)
- DUSP4 (dual specificity phosphatase 4)
- RPS6 (ribosomal protein S6)
- NF1 (neurofibromin 1)
- DPYD (dihydropyrimidine dehydrogenase)
- SOX6 (SRY-box transcription factor 6)
- DSCAM (DS cell adhesion molecule)
- DOCK3 (dedicator of cytokinesis 3)
- EEF1A1 (eukaryotic translation elongation factor 1 alpha 1)
- PDE4B (phosphodiesterase 4B)
- RHOA (ras homolog family member A)
- TBL1XR1 (TBL1X/Y related 1)
- PTPRG (protein tyrosine phosphatase receptor type G)
- CDC42BPA (CDC42 binding protein kinase alpha)
- EML4 (EMAP like 4)
- ZBTB20 (zinc finger and BTB domain containing 20)
- ITGB1 (integrin subunit beta 1)
- CTNNA1 (catenin alpha 1)
- IARS1 (isoleucyl-tRNA synthetase 1)
- SMYD3 (SET and MYND domain containing 3)
- SERPINB1 (serpin family B member 1)
- TCF12 (transcription factor 12)
- GOLGA4 (golgin A4)
- CCNL1 (cyclin L1)
- SQSTM1 (sequestosome 1)
- TBC1D5 (TBC1 domain family member 5)
- RERE (arginine-glutamic acid dipeptide repeats)
- EIF4A2 (eukaryotic translation initiation factor 4A2)
- VMP1 (vacuole membrane protein 1)
- AGAP1 (ArfGAP with GTPase domain, ankyrin repeat and PH domain 1)
- PARD3 (par-3 family cell polarity regulator)
- PTBP2 (polypyrimidine tract binding protein 2)
- BMP2K (BMP2 inducible kinase)
- BTBD9 (BTB domain containing 9)
- RTN4 (reticulon 4)
- CLIP1 (CAP-Gly domain containing linker protein 1)
- LOC112694756 (uncharaterized LOC112694756)
- GSK3B (glycogen synthase kinase 3 beta)
- DIAPH2 (diaphanous related formin 2)
- NCEH1 (neutral cholesterol ester hydrolase 1)
- ANKRD17 (ankyrin repeat domain 17)
- PPP1R9A (protein phosphatase 1 regulatory subunit 9A)
- VPS13B (vacuolar protein sorting 13 homolog B)
- MAP4 (microtubule associated protein 4)
- SPIDR (scaffold protein involved in DNA repair)
- HSPA9 (heat shock protein family A (Hsp70) member 9)
- PLEKHA4 (pleckstrin homology domain containing A4)
- METTL15 (methyltransferase 15, mitochondrial 12S rRNA N4-cytidine)
- ZCCHC7 (zinc finger CCHC-type containing 7)
- NBAS (NBAS subunit of NRZ tethering complex)
- XKR6 (XK related 6)
- USP34 (ubiquitin specific peptidase 34)
- SPATS2L (spermatogenesis associated serine rich 2 like)
- LOXL3 (lysyl oxidase like 3)
- TMEM41B (transmembrane protein 41B)
- NCKAP1 (NCK associated protein 1)
- TCF7L2 (transcription factor 7 like 2)
- CMSS1 (cms1 ribosomal small subunit homolog)
- PNISR (PNN interacting serine and arginine rich protein)
- POTEF (POTE ankyrin domain family member F)
- ANXA1 (annexin A1)
- OSMR (oncostatin M receptor)
- ARL4C (ARF like GTPase 4C)
- EIF2AK2 (eukaryotic translation initiation factor 2 alpha kinase 2)
- GLI2 (GLI family zinc finger 2)

Decreased expression (100):
- HSP90B1 (heat shock protein 90 beta family member 1)
- RRBP1 (ribosome binding protein 1)
- INTS6 (integrator complex subunit 6)
- HSP90AA1 (heat shock protein 90 alpha family class A member 1)
- SLC1A3 (solute carrier family 1 member 3)
- GALNT5 (polypeptide N-acetylgalactosaminyltransferase 5)
- RFC3 (replication factor C subunit 3)
- BMP10 (bone morphogenetic protein 10)
- CPED1 (cadherin like and PC-esterase domain containing 1)
- PPP6R3 (protein phosphatase 6 regulatory subunit 3)
- FN1 (fibronectin 1)
- NAV2 (neuron navigator 2)
- RRM2 (ribonucleotide reductase regulatory subunit M2)
- TSC22D2 (TSC22 domain family member 2)
- ERRFI1 (ERBB receptor feedback inhibitor 1)
- HSPA5 (heat shock protein family A (Hsp70) member 5)
- CENPP (centromere protein P)
- FTL (ferritin light chain)
- RPLP1 (ribosomal protein lateral stalk subunit P1)
- NDRG1 (N-myc downstream regulated 1)
- CENPE (centromere protein E)
- MYOF (myoferlin)
- SERPINE1 (serpin family E member 1)
- DNAJA1 (DnaJ heat shock protein family (Hsp40) member A1)
- DNAJC3 (DnaJ heat shock protein family (Hsp40) member C3)
- MSH4 (mutS homolog 4)
- HILPDA (hypoxia inducible lipid droplet associated)
- CFAP251 (cilia and flagella associated protein 251)
- SCG5 (secretogranin V)
- AEBP2 (AE binding protein 2)
- CADM1 (cell adhesion molecule 1)
- SMC4 (structural maintenance of chromosomes 4)
- SRGAP1 (SLIT-ROBO Rho GTPase activating protein 1)
- ZNF106 (zinc finger protein 106)
- FER1L6 (fer-1 like family member 6)
- TXK (TXK tyrosine kinase)
- H1-4 (H1.4 linker histone, cluster member)
- RPL36 (ribosomal protein L36)
- REEP3 (receptor accessory protein 3)
- CD44 (CD44 molecule (IN blood group))
- GNB5 (G protein subunit beta 5)
- EED (embryonic ectoderm development)
- PAIP2 (poly(A) binding protein interacting protein 2)
- ABCA10 (ATP binding cassette subfamily A member 10)
- ATAD2 (ATPase family AAA domain containing 2)
- CDKL1 (cyclin dependent kinase like 1)
- FBH1 (F-box DNA helicase 1)
- HERPUD1 (homocysteine inducible ER protein with ubiquitin like domain 1)
- MT2A (metallothionein 2A)
- RAD18 (RAD18 E3 ubiquitin protein ligase)
- CALR (calreticulin)
- TBCA (tubulin folding cofactor A)
- SF3B2 (splicing factor 3b subunit 2)
- ORAI2 (ORAI calcium release-activated calcium modulator 2)
- MYH15 (myosin heavy chain 15)
- NUFIP2 (nuclear FMR1 interacting protein 2)
- TOP1 (DNA topoisomerase I)
- TM4SF1 (transmembrane 4 L six family member 1)
- CDH13 (cadherin 13)
- SLC33A1 (solute carrier family 33 member 1)
- IGF2 (insulin like growth factor 2)
- HELZ (helicase with zinc finger)
- GPR75-ASB3 (GPR75-ASB3 readthrough)
- DNAJC6 (DnaJ heat shock protein family (Hsp40) member C6)
- ANXA2 (annexin A2)
- FLCN (folliculin)
- NEDD4L (NEDD4 like E3 ubiquitin protein ligase)
- PTCD3 (pentatricopeptide repeat domain 3)
- PDIA3 (protein disulfide isomerase family A member 3)
- ARHGEF28 (Rho guanine nucleotide exchange factor 28)
- UGGT1 (UDP-glucose glycoprotein glucosyltransferase 1)
- GPC6 (glypican 6)
- RNF169 (ring finger protein 169)
- MED26 (mediator complex subunit 26)
- FOXN3 (forkhead box N3)
- FGF18 (fibroblast growth factor 18)
- DCBLD2 (discoidin, CUB and LCCL domain containing 2)
- TNIK (TRAF2 and NCK interacting kinase)
- TNS3 (tensin 3)
- AP3S1 (adaptor related protein complex 3 subunit sigma 1)
- TMSB10 (thymosin beta 10)
- CEP128 (centrosomal protein 128)
- SRP19 (signal recognition particle 19)
- VIM (vimentin)
- CSE1L (chromosome segregation 1 like)
- FARP2 (FERM, ARH/RhoGEF and pleckstrin domain protein 2)
- HMMR (hyaluronan mediated motility receptor)
- PLOD2 (procollagen-lysine,2-oxoglutarate 5-dioxygenase 2)
- NEK10 (NIMA related kinase 10)
- UGDH (UDP-glucose 6-dehydrogenase)
- UBE2E2 (ubiquitin conjugating enzyme E2 E2)
- IGF2BP2 (insulin like growth factor 2 mRNA binding protein 2)
- ANKDD1B (ankyrin repeat and death domain containing 1B)
- SMURF2 (SMAD specific E3 ubiquitin protein ligase 2)
- ELL2 (elongation factor for RNA polymerase II 2)
- POLH (DNA polymerase eta)
- DHRS2 (dehydrogenase/reductase 2)
- SH3TC2 (SH3 domain and tetratricopeptide repeats 2)
- PCNX4 (pecanex 4)
- TIMP3 (TIMP metallopeptidase inhibitor 3)

Gene set: Ivermectin_SNU-1
Ivermectin perturbation in SNU-1 cell line (Tahoe Therapeutics)
